# Adolescent Fatigue Syndrom Cfs GSE98139 1

Organism: Homo sapiens
Source: Enrichr library RNAseq Automatic GEO Signatures Human
Set type: genes differentially expressed between conditions of a GEO RNA-seq study

Up-regulated or higher (250):
AC004076.7, AC009060.1, AC092798.2, ACAA1, ACBD6, AIFM3, AIRE, ANKRD10, ANKRD44, ANXA3, AP000769.1, AP1G2, APBB3, ARHGAP15, ARL6IP6, ARMC2, ASGR1, AZI2, BEST3, BIN2, BTAF1, BTBD10, BTN3A3, C10orf95, C2orf68,
C4orf17, C7orf25, CARS1, CARS2, CCDC150P1, CCDC163, CCDC8, CCNH, CCNL1, CCNT2, CDK5RAP3, CEP170P1, CH17-224D4.2, CHCHD7, CHMP1B2P, CHTOP, CICP27, CLDN18, CLEC2B, CLK1, CLK4, COA5, COG1, COMMD4, COX7B,
CROCC2, CRYBB2P1, D2HGDH, DAZAP1, DDIAS, DDX17, DDX5, DENND2C, DHRS1, DMTF1, DNAAF8, DOK4, DPY19L2, DRC4, DRC8, EBLN2, EFCAB12, EMC2, EMC9, EPM2AIP1, ERI2, ERICH1, ERVK3-1, ESR2, EWSR1,
EXOC1, EXOC6, FAM111A, FAM156A, FAR1, FBXO3, FBXO38, FMO5, FNTB, GABBR1, GALNS, GLRX, GPATCH2L, GSG1, GTF2H2C_2, GZF1, H4C15, HK3, HLA-W, HNRNPA1P34, HNRNPA1P59, HNRNPH1, HSD17B4, IKBKB, IKBKG,
IL1RN, KCNJ15, KDM4C, LACC1, LCP2, LGALS8, LIN37, LPAR6, LRRC4, LRSAM1, LYNX1, MAB21L3, MAMDC4, MCF2, MCTP2, MIA2, MICU1, MITD1, MLKL, MPZ, MSRB2, MTERF1, MUS81, MYO16, N4BP2L1,
NANOS1, NARF, NAXD, NBEAL2, NFKBIZ, NPDC1, NPRL2, NT5C3B, NUGGC, NUMBL, NXF1, ODR4, OFD1, OGFOD2, OGT, OR52K3P, PABPC1L, PABPN1, PARVG, PAXBP1, PCDHB13, PCF11, PCGF3, PDE1B, PGGT1B,
PHTF1, PHYKPL, PKD2, PNISR, PODXL, PRP4K, PRPF38B, PSMD6, PTAR1, PTGR3, RAB24, RABGGTA, RADIL, RAP1GAP2, RBM39, RDH5, REEP1, RELCH, RIPK3, RNFT1, ROPN1L, RP11-192M23.1, RP11-219A15.1, RP11-33B1.1, RP11-488L18.4,
RP11-496H1.1, RP11-536C10.3, RP11-561B11.2, RP11-65E22.2, RP13-104F24.1, RPL7P18, RPS2P5, RTEL1, RUFY4, SAMD4A, SBSPON, SCAPER, SEPTIN14, SEPTIN14P19, SETD6, SF3B1, SLC12A8, SLC13A3, SLC18A1, SLC26A6, SLC37A3, SLC9D1, SMAD1, SMUG1, SNRNP70,
SNX1, SNX13, SPATA20P1, SPDYE2, SRSF2, SRSF5, SRSF7, STAG3L4, STARD5, STK11IP, SYT2, TAF10, TAT, TCAF2, TIA1, TM4SF20, TMEM144, TMEM177, TMEM260, TMEM81, TNS2, TRA2A, TRAPPC11, TRAPPC3L, TRIM41,
TRPM6, TTC14, TTC17, TTC32, TWF1, UBXN11, UFD1, VAMP1, VASH2, VCPKMT, VPS41, VTI1A, WASH5P, WASH6P, WFIKKN1, WSB1, ZBED11, ZDHHC8BP, ZFC3H1, ZFP57, ZKSCAN8P1, ZNF207, ZNF586, ZNG1A, ZRANB2

Down-regulated or lower (250):
B4GAT1, MARCHF9, TMEM254, IGKV3-11, KCNA3, BEX4, CTD-3138B18.4, IGLV2-23, ATP6V0E2, RPL27, ZNF805, CCR9, CTD-2192J16.17, TPPP3, TCL1A, DENND5B, TMIGD2, UXT, LRATD2, POLR1E, NUDT3, SEPTIN2, CTC-359D24.3, WFS1, RP11-694I15.7,
IGHV3-20, IGHV3-33, SECISBP2L, ITM2C, RPL8, B4GALT1, ZDHHC4, RPL11, BCL7C, THAP11, FOSB, FAABTP, ZNF790, NETO1, EBF1, ZBTB4, SYPL1, RBMS2, TMEM158, BP-2189O9.2, SDR42E1, BP-21264C1.1, PMS2, IGHV3-11, CXXC5,
TSPAN13, MGAT5, RELL1, VEGFB, C2orf42, ODAD4, ANKRD20A8P, TRBV7-2, CH17-64J14.4, MGAT3, CAMK1D, LIAS, TMT1A, TAX1BP3, EIF1AD, IGKV3-20, PUM1, NPIPB6, RP11-820K3.3, AHDC1, GLIS3, RP11-403P17.5, SLC9A7, MACROD2, AHI1,
IRF4, IGHV1-46, PABPC4, RPS6, ZNF768, TNFRSF13C, TGIF2-RAB5IF, NBEAL1, CHRAC1, NEIL2, FOXJ1, CORO2A, FOXO1, IGKV1D-33, LPAR5, ZFP30, PDE4A, ZXDB, PCED1B, PODXL2, IGLV1-40, CRTC3, WDR82, NOMO3, PEDS1-UBE2V1,
FLT3, IGKC, NCAM1, RP11-894J14.5, CHIC1, IGLV5-45, KRTCAP2, PRDX5, BNC2, ZNF460, SOCS5P4, HGSNAT, IGHV2-70, SLC17A5, POLR2I, EIF2S3, MAP7, LAMP5, SMN1, CH17-60O17.5, RPS3, SEC24B, ING1, CDK8, IGLV1-44,
ZNF766, ANAPC16, TTC9, GCSAM, HEATR5B, RNF38, COMMD6, FOXK2, DYRK1B, NPIPP1, PRKAR1B, IGLV3-10, RPL23, IGLV3-1, TXNDC5, LDAF1, CD7, RPL10, F8A1, SLC25A6, PIPSL, RPS8, ATP10A, RPS10, ZNF264,
MMP28, TMED4, KRT5, IGHV1-69-2, ZNF275, CIPC, CHM, HES6, IGLC3, AMOT, TLE1, RP11-544M22.13, IGHV1-18, METTL2B, ZNF837, DAG1, RPL13, FRMD6, ANGEL1, IGHG1, MFNG, IGHV3-73, TNFRSF21, IGHA2, CNOT10,
BLK, NR1D2, RPL26, SH2D1B, TERF2, IGHG3, IGHA1, ATF1, APRT, CDHR1, ARID5B, IGHV3-23, GTF3A, CYP17A1, GPR183, SEL1L3, FLNB, ZNF391, CCND2, PARM1, OPN3, SMPD1, GTF2H2B, APBA2, PPDPF,
STAP1, TXK, CYP2U1, PBXIP1, GRWD1, ARK2C, RPS18, CHST7, GPER1, IGKV3D-20, RPL31, FBXO32, SELENON, SLC41A2, PNMA8A, RPL29, ST3GAL3, DUSP16, ZHX2, ZFP1, RP11-290L7.5, ZNF623, POMGNT2, PKIA, CELA1,
VKORC1, RPS3A, RPLP2, TOMM7, RPL21, NT5E, CD79A, MAP2, FCMR, ENTREP3, DISP1, RPS4X, EEF2, IGLC2, CD200, FGD1, IGLV2-8, PMCHL1, POM121C, BHLHE41, HIPK2, RPL7, CXCR5, OGFOD3, MTCL2

Study: GSE98139
